Gene list: CPC019 MCF7 24H-BRD-K30802967-10.0
Species: Homo sapiens
Database: Enrichr library LINCS L1000 Chem Pert
Set type: genes differentially expressed after treatment with a drug or compound
Resource: https://clue.io/

Up-regulated or higher (23):
ABHD6, ACTL7A, ARHGAP19, ARHGAP22, EPS15, FAM50A, FGA, IL5RA, IMPG1, MAP2K2, MAPRE3, MEIS3P1, MRPL15, NBR1, NCAPD2, NCR3, NUBP2, PPP1CA, SIGLEC8, SPICE1, TJAP1, ULK2, WFDC8

Down-regulated or lower (19):
ACAP1 AKAP13 ALDH9A1 ANXA11 ATP2B2 CASKIN2 CASP3 CEACAM1 CLEC2B COPS7B COPS8 ETS2 FFAR2 HSPA1A NSUN6 OXA1L PGRMC1 RBM15B STX1A
